# CPC014 NPC 24H-BRD-K52911425-10.0

Organism: Homo sapiens
Source: Enrichr library LINCS L1000 Chem Pert
Set type: genes differentially expressed after treatment with a drug or compound
Resource: https://clue.io/

Up-regulated or higher (30):
AOX1, BAIAP2, BRD3OS, CACNB2, CAPG, CCND2, CCR1, CLCNKB, CPNE6, CPOX, CRB1, CREB3L1, DUSP7, DYRK1B, ECEL1, ENDOU, HUS1, INHBE, KAZN, KRT19P2, LSM14A, MEIS3P1, MTMR7, MVB12B, NBR1,
NPEPL1, NRP1, PHKA1, TM4SF1, VAMP3

Down-regulated or lower (8):
ACKR4 CALM1 CD80 DDX49 FGA IKBKB IKBKE LINC00574
